Organism: Homo sapiens
Source: Harmonizome dataset NIBR DRUG-seq U2OS MoA Box Gene Expression Profiles
Set type: drug perturbation
Association: gene-drug perturbation associations by differential expression of gene following drug perturbation
Measurement: gene expression by RNA-seq

Increased expression (1):
- TMEM258 (transmembrane protein 258)

Set: BC-60-TS99_0.01uM
Dose=0.01uM, 1-[4-[4-[1-methyl-5-[[(1R)-1-phenylethoxy]carbonylamino]pyrazol-4-yl]phenyl]phenyl]cyclopropane-1-carboxylic acid, Lysophospholipid edg2 (LPA1) Receptor Antagonists targeting LPAR1 (Novartis, 66553162)
Link: https://pubchem.ncbi.nlm.nih.gov/compound/66553162
